Gene list: CPC001 VCAP 24H-ibudilast-10.0
Species: Homo sapiens
Database: Enrichr library LINCS L1000 Chem Pert
Set type: genes differentially expressed after treatment with a drug or compound
Resource: https://clue.io/

Up-regulated or higher (8):
ABHD2, CD6, FSTL3, HCG4, JADE2, NRG1, OXA1L, SYNE2

Down-regulated or lower (11):
- AASS (aminoadipate-semialdehyde synthase)
- ALOX5AP (arachidonate 5-lipoxygenase activating protein)
- ASIC2 (acid sensing ion channel subunit 2)
- ENDOU (endonuclease, poly(U) specific)
- IREB2 (iron responsive element binding protein 2)
- KCNK5 (potassium two pore domain channel subfamily K member 5)
- MVB12B (multivesicular body subunit 12B)
- NOX1 (NADPH oxidase 1)
- NRTN (neurturin)
- POLDIP3 (DNA polymerase delta interacting protein 3)
- TLE6 (TLE family member 6, subcortical maternal complex member)
